Raltitrexed_NCI-H2347
Homo sapiens, Harmonizome dataset Tahoe Therapeutics Tahoe 100M Perturbation Atlas

Raltitrexed perturbation in NCI-H2347 cell line (Tahoe Therapeutics)

Set type: drug perturbation
Association: gene-drug perturbation associations by differential expression of gene following drug perturbation
Measurement: gene expression by RNA-seq

Increased expression (100):
ACTG1, SAMD4A, LIMCH1, EIF1, TM4SF1, HSPA8, HLA-B, EFNA5, LMO7, GFPT1, WSB1, TXNIP, HLA-A, BZW1, MYH9, SOX4, VEGFA, GOLGB1, EXT1, TPM3, KRT8, FBXO32, HNRNPU, LOC112694756, P4HA1,
BRD2, TPT1, IFI6, IGFBP3, COPA, KRT18, SUPT5H, TMSB4X, DUSP10, TCIM, ARIH1, CALU, PRRC2C, LAMB3, SLC2A1, LPP, HNRNPA1, RPL4, SEC31A, IFIT2, FAM13A, TTC3, PPP1R15A, RAB11FIP1, TUFT1,
TMED9, MACC1, HLA-E, TMF1, MAP3K13, YWHAZ, PGBD5, DHFR, RERE, EEF1A1, AOPEP, COPB1, PFKFB3, ZC3HAV1, DYNC1H1, SON, GOLGA4, SVIL, SRRM2, ENO2, SMURF1, DSCAM, EIF4B, AFF1, STAT2,
FNIP1, APP, MGAT5, KLHL24, STEAP4, ACBD3, CTNND1, POLR2A, SIPA1L1, NACA, EIF4H, P4HB, C6orf62, EIF3A, SEC23A, PPARD, CCNB1, RAB1A, KRT7, FLNB, RPL13A, GOLGA2, EIF3H, VMP1, RAB5A

Decreased expression (100):
- HSPA5 (heat shock protein family A (Hsp70) member 5)
- HSP90B1 (heat shock protein 90 beta family member 1)
- ASPH (aspartate beta-hydroxylase)
- HMGA1 (high mobility group AT-hook 1)
- NDRG1 (N-myc downstream regulated 1)
- POTEF (POTE ankyrin domain family member F)
- ZFP36L1 (ZFP36 like 1 zinc finger CCCH-type)
- ERO1A (endoplasmic reticulum oxidoreductase 1 alpha)
- DCBLD2 (discoidin, CUB and LCCL domain containing 2)
- FTL (ferritin light chain)
- S100A6 (S100 calcium binding protein A6)
- UBA6 (ubiquitin like modifier activating enzyme 6)
- RBPJ (recombination signal binding protein for immunoglobulin kappa J region)
- FAM3C (FAM3 metabolism regulating signaling molecule C)
- TSC22D2 (TSC22 domain family member 2)
- GAPDH (glyceraldehyde-3-phosphate dehydrogenase)
- MBOAT2 (membrane bound glycerophospholipid O-acyltransferase 2)
- HIF1A (hypoxia inducible factor 1 subunit alpha)
- CALM2 (calmodulin 2)
- S100A10 (S100 calcium binding protein A10)
- FOSL1 (FOS like 1, AP-1 transcription factor subunit)
- ELL2 (elongation factor for RNA polymerase II 2)
- MAP4K5 (mitogen-activated protein kinase kinase kinase kinase 5)
- NPEPPS (aminopeptidase puromycin sensitive)
- TXNRD1 (thioredoxin reductase 1)
- FXR1 (FMR1 autosomal homolog 1)
- ANXA2 (annexin A2)
- MT2A (metallothionein 2A)
- TOP2A (DNA topoisomerase II alpha)
- CTNNB1 (catenin beta 1)
- ITGA2 (integrin subunit alpha 2)
- MYO6 (myosin VI)
- RYBP (RING1 and YY1 binding protein)
- ITGB1 (integrin subunit beta 1)
- TMEM123 (transmembrane protein 123)
- CCND1 (cyclin D1)
- CAPN2 (calpain 2)
- SEPTIN7 (septin 7)
- SLMAP (sarcolemma associated protein)
- NUCKS1 (nuclear casein kinase and cyclin dependent kinase substrate 1)
- TAF1D (TATA-box binding protein associated factor, RNA polymerase I subunit D)
- PTMA (prothymosin alpha)
- PHLDA1 (pleckstrin homology like domain family A member 1)
- GNAS (GNAS complex locus)
- NFKB1 (nuclear factor kappa B subunit 1)
- KMT2E (lysine methyltransferase 2E (inactive))
- RTN4 (reticulon 4)
- LDHA (lactate dehydrogenase A)
- FAM162A (family with sequence similarity 162 member A)
- TBL1XR1 (TBL1X/Y related 1)
- TUBA1B (tubulin alpha 1b)
- MSMO1 (methylsterol monooxygenase 1)
- PABPC1 (poly(A) binding protein cytoplasmic 1)
- SMURF2 (SMAD specific E3 ubiquitin protein ligase 2)
- NAMPT (nicotinamide phosphoribosyltransferase)
- ANXA5 (annexin A5)
- KLF6 (KLF transcription factor 6)
- RASA2 (RAS p21 protein activator 2)
- NUP58 (nucleoporin 58)
- PSMD14 (proteasome 26S subunit, non-ATPase 14)
- ATP13A3 (ATPase 13A3)
- SCD (stearoyl-CoA desaturase)
- SERPINB1 (serpin family B member 1)
- OSBPL3 (oxysterol binding protein like 3)
- CHMP2B (charged multivesicular body protein 2B)
- CD44 (CD44 molecule (IN blood group))
- AREG (amphiregulin)
- CCNI (cyclin I)
- TFG (trafficking from ER to golgi regulator)
- RPLP1 (ribosomal protein lateral stalk subunit P1)
- IL6ST (interleukin 6 cytokine family signal transducer)
- UGCG (UDP-glucose ceramide glucosyltransferase)
- QKI (QKI, KH domain containing RNA binding)
- CD46 (CD46 molecule)
- NFKBIA (NFKB inhibitor alpha)
- G0S2 (G0/G1 switch 2)
- NAP1L1 (nucleosome assembly protein 1 like 1)
- SSBP2 (single stranded DNA binding protein 2)
- SDC4 (syndecan 4)
- MAP4K4 (mitogen-activated protein kinase kinase kinase kinase 4)
- FN1 (fibronectin 1)
- PAPOLA (poly(A) polymerase alpha)
- TOP1 (DNA topoisomerase I)
- SH3BGRL3 (SH3 domain binding glutamate rich protein like 3)
- TMSB10 (thymosin beta 10)
- UBE2D3 (ubiquitin conjugating enzyme E2 D3)
- VDAC1 (voltage dependent anion channel 1)
- ARHGAP29 (Rho GTPase activating protein 29)
- FERMT2 (FERM domain containing kindlin 2)
- ADAM9 (ADAM metallopeptidase domain 9)
- RICTOR (RPTOR independent companion of MTOR complex 2)
- RHOF (ras homolog family member F, filopodia associated)
- PFN1 (profilin 1)
- ATP11B (ATPase phospholipid transporting 11B (putative))
- ECT2 (epithelial cell transforming 2)
- CDK17 (cyclin dependent kinase 17)
- CALM1 (calmodulin 1)
- SLC25A37 (solute carrier family 25 member 37)
- S100A11 (S100 calcium binding protein A11)
- CORO1C (coronin 1C)
